Organism: Homo sapiens
Source: Enrichr library Ligand Perturbations from GEO
Set type: genes differentially expressed after treatment with a ligand
Resource: http://www.ncbi.nlm.nih.gov/geo/

Up-regulated or higher (326):
A4GALT, ABHD17C, ACKR2, ACOX3, ADAM8, ADAMTS9, ADCY4, ADD3, ADRA2A, AHCYL2, AKR1B10, ALKAL1, ALOX15, ALPL, AMOT, ANG, ANGEL1, ANKRD22, ANKRD9, ANO1, APCDD1, ARHGEF35, ATOH8, ATP12A, ATP13A5,
ATP6V1B1, ATP7B, B3GNT6, BCAP29, BCAT1, C1QTNF1, C6orf15, C9orf152, CA2, CALHM5, CANT1, CAPN14, CARD19, CBR3, CCL26, CCL5, CD36, CD44, CD55, CD7, CDAN1, CDC42EP2, CDC42EP5, CDC45, CDC50B,
CDH26, CEACAM5, CEMIP, CH25H, CHST4, CHST6, CISH, CKMT1A, CKMT1B, CLCA1, CLDN22, CLDN5, CLLU1-AS1, CMYA5, CPA4, CRB3, CRCT1, CRH, CST1, CSTA, CTSC, CYP26A1, CYP27B1, CYP2C18, CYTIP,
DDX60, DEFB1, DEFB4A, DEPP1, DHX35, DPP4, DSE, DUOX1, DUOX2, DUOXA1, DUOXA2, DUSP1, EEF1A2, EGFL6, EIF4E3, ELAPOR1, ELOVL5, EMILIN2, FA2H, FAM3B, FBP1, FBXO6, FCGBP, FETUB, FGF12,
FOXA3, FOXD1, FUT3, FZD5, FZD9, GADD45G, GALNT4, GCNT3, GGH, GNE, GOT1, GPR15LG, GPX2, GSN, HES5, HK2, HPCAL1, HPDL, HPGD, HS3ST1, HS3ST2, HS3ST3A1, HYAL1, ID3, IFI35,
IGFBP5, IL13RA2, IL19, INO80C, ISG20, ITGA10, ITLN1, ITPKA, ITPR3, ITPRID2, KCNJ16, KCNS3, KLF13, KLF4, KLF6, KLF9, KLK7, KRT16, KRT16P2, KRT23, KRT6A, KYAT1, LGALS7, LGALS7B, LOC283070,
LOC729966, LOXL4, LRRC31, LRRC8A, LRRC8D, LYNX1, LYPD2, LYPD3, LYPD6B, LYZ, MAOA, MBOAT1, MCUB, MED24, MGAT1, MGAT3, MID1IP1, MLPH, MME, MMP28, MRAP2, MUC13, NABP1, NAPRT, NEK6,
NFE2, NFE2L3, NOS2, NTRK1, ORAI1, PADI3, PARM1, PARPBP, PDE4D, PDZK1IP1, PHETA2, PITRM1, PLA2G3, PLEKHJ1, PLS1, PNPLA7, PON3, POSTN, PPM1M, PPP1R16B, PPP1R3C, PRB1, PRB2, PRB3, PRB4,
PRKD1, PRODH, PRR4, PRRX2, PRSS3, PSG1, PTGER4, PTS, RAET1G, RAET1L, RAP1GAP, RBM47, RDH5, RHOD, RIGI, RNASE4, RNASE7, RNF19B, RNF39, RNLS, RPTN, RTN4R, S100P, SACK1D, SACK1E,
SCIN, SDCBP2, SDR16C5, SERPINB10, SERPINB11, SERPINB13, SERPINB2, SERPINB3, SERPINB4, SERPINB7, SGK1, SH2D1B, SH3RF2, SHISA8, SIDT1, SLC16A9, SLC1A5, SLC22A16, SLC24A3, SLC25A4, SLC26A4, SLC29A4, SLC2A10, SLC2A6, SLC31A1,
SLC35D2, SLC39A8, SLC45A3, SLC45A4, SLC5A1, SLC5A8, SLC6A12, SLC6A14, SLC7A1, SLC7A4, SLC9A3-OT1, SLC9B2, SLCO3A1, SLCO4A1, SLK, SNPH, SOCS1, SORL1, SOWAHC, SOX21, SOX9, SPDEF, SPINK1, SPINK5, SPRR1A,
SPRR1B, SPRR2A, SPRR2D, SPRR2F, SPRR3, ST3GAL4, STARD10, STN1, STRA13, SUGCT, SUSD2, SYBU, TBC1D19, TCEA3, TENT5B, TFF3, THBS1, TIMP1, TMBIM1, TMEM139, TMEM62, TMEM71, TMPRSS2, TMPRSS4, TNF,
TNFRSF6B, TPK1, TRAK1, TRIB3, TRIM7, TRNP1, TRPV6, TSPAN1, TSPAN13, TSPAN3, TSPAN8, TYRO3, UAP1, UBD, USP54, VAMP5, VAT1, VPS37B, VSIG2, VWF, WARS1, WNT3, WNT3A, ZBTB7C, ZNF467,
ZNF808

Down-regulated or lower (274):
ZSCAN18, CCN2, CYP4Z1, ADAM19, GSTA4, TPPP3, MMP10, RHOBTB3, CFAP144, CEL, GSTA1, LRRN1, MT2A, PTGS2, G6PD, TMEM205, EFNB3, TCTN1, TAGLN, CFAP300, DNALI1, HLA-DRB3, OLFM4, HLA-DOA, CIMIP1,
PAQR4, CMAHP, FBLN1, IFITM3, RSPH9, ZMYND10, MS4A8, RPRM, RRAD, SLC1A3, KRT13, NDN, ODAD4, COL7A1, STING1, CYP4X1, BEX2, MBOAT7, CDC25B, LMO2, CYP1A1, SNAR-A1, CMTM7, LGALS3BP, TEKT1,
AKAP14, GLIPR2, SPOCK1, C1RL, SOX4, CFAP206, ATP10B, FOXJ1, IFITM2, APOD, MORN5, CLIP3, NWD1, DDIT4L, ROPN1L, DNAAF3, ITGB1, HSD17B2, CETN2, VIM, BPIFA2, SPOCK2, REC8, C3, SBK1,
LIAT1, IFITM1, ARTN, PROM1, CFAP161, PBX3, MMP13, IRX3, DYNLT2B, DCN, OCA2, DAW1, B9D1, NCOA7, TSPAN9, VPS37D, ARAP3, CLXN, IL33, HLA-DMB, IFI6, TLR5, TENT5C, MEIS3P1, KRT7,
COL4A1, PROS1, CD74, AQP5, DHCR24, ENO2, IGFBP6, EPDR1, FZD2, RSPH4A, VASN, RAB36, CCNO, RUNX3, SPAG6, ERP27, LGALS9, RPS23, SPA17, SACK1A, STMND1, EXOG, ABCA1, IGFBP3, ALDOC,
CFAP77, SFTPD, BPIFA1, SPMIP6, ABCC3, AQP12A, PNCK, DNAI7, RAC2, MT1F, CD164L2, PCDH20, MOK, APIP, DMBT1, CAPS, TTC29, FAM3D, NCCRP1, B4GALT5, STC1, LPXN, C22orf15, CYP2B7P, HLA-DMA,
CERS4, TSPAN10, CLDN8, DMKN, ANXA10, IRAG2, DPYSL3, APEX1, ADRB2, MT1A, FMO2, LRRC49, ABCC4, SCGB3A1, RSPH1, BBOX1, TSPAN7, ARHGDIB, VSTM2L, FBXW9, IRF2BPL, PIERCE1, NOTCH3, MESP1, LRG1,
IFI44L, TGFBI, ITGB2, IGFL1, FGGY, TMEM45A, TMEM190, MUC16, SLC7A5, CENPW, SHISA2, CPXM2, DPYSL2, FAM216B, SERPINA3, PLAT, S100A4, IQCK, RBP1, SPRY1, CILP, IGFBP4, HLA-DRA, SNCAIP, FBLN2,
CTXN1, BBOF1, HOATZ, CTSB, CFAP107, FSCN1, SEMA4B, CYP2F1, MYB, MCRIP1, DYNLRB2, DPCD, CP, MARCKSL1, SUSD4, TF, LDOC1, HLA-DPA1, WDR54, TNFAIP2, PCSK1N, FBXO15, COL1A1, NETO2, GPR162,
GPNMB, CAPN13, RARRES1, DDIT4, SLC34A2, ADGRV1, TGM2, HTRA1, AKR1C3, DENND6B, ADM, LRRC46, COMP, RERG, SPACA9, MALL, MT1X, GSTA2, HLA-DQB1, LXN, LGALS1, NRAD1, FAM181A, CRIP1, CALML3,
CFAP119, C11orf97, WNT5B, SMAD3, IDH2, NDRG1, NAT14, NREP, CAPSL, SCGB1A1, LRRC26, ENKD1, CYP26B1, TPM2, MSMB, DRC9, DCLK1, AKR1C4, SLC43A2, CCDC74A, IGFBP7, GRAMD1A, CRIP2, EFNB2

Gene set: Interleukin-13 (IL-13)_human_airway epithelial cells (AECs)_GDS4981_ligand:72
Study: GDS4981
